Organism: Homo sapiens
Source: PTMsigDB
Category: sites that change under a drug in P100 assays

Proteins with sites that go up (59):
- ARHGAP31 (Rho GTPase activating protein 31): S954 up
- POLA1 (DNA polymerase alpha 1, catalytic subunit): S186 up
- ARHGAP35 (Rho GTPase activating protein 35): S1179 up
- TOP2B (DNA topoisomerase II beta): S1581 up
- RPS6 (ribosomal protein S6): S236 up
- SNW1 (SNW domain containing 1): S224 up
- MYO9B (myosin IXB): S1935 up
- PPP1R12A (protein phosphatase 1 regulatory subunit 12A): S507 up
- UBAP2L (ubiquitin associated protein 2 like): S609 up
- MPRIP (myosin phosphatase Rho interacting protein): T542 up
- TP53BP1 (tumor protein p53 binding protein 1): S500 up
- CTCF (CCCTC-binding factor): T518 up
- AFAP1L1 (actin filament associated protein 1 like 1): S745 up
- PPIG (peptidylprolyl isomerase G): S356 up
- MAP9 (microtubule associated protein 9): S15 up
- ABI2 (abl interactor 2): S183 up
- TASOR (transcription activation suppressor): T921 up
- CAP1 (cyclase associated actin cytoskeleton regulatory protein 1): S308 up
- PPFIA1 (PPFI scaffold protein A1): T761 up
- RAB11FIP5 (RAB11 family interacting protein 5): S296 up
- ACIN1 (apoptotic chromatin condensation inducer 1): S561 up
- KSR1 (kinase suppressor of ras 1): S331 up
- NPM1 (nucleophosmin 1): S242 up
- IBTK (inhibitor of Bruton tyrosine kinase): S1045 up
- PPP1R14A (protein phosphatase 1 regulatory inhibitor subunit 14A): S128 up
- NUMA1 (nuclear mitotic apparatus protein 1): S1225 up
- CRK (CRK proto-oncogene, adaptor protein): S194 up
- EXPH5 (exophilin 5): S1821 up
- SRGAP2 (SLIT-ROBO Rho GTPase activating protein 2): S916 up
- TNS1 (tensin 1): S1297 up
- RBBP5 (RB binding protein 5, histone lysine methyltransferase complex subunit): S497 up
- HSF1 (heat shock transcription factor 1): S363 up
- ARHGEF16 (Rho guanine nucleotide exchange factor 16): S191 up
- DBNL (drebrin like): S275 up
- PTGES3 (prostaglandin E synthase 3): S113 up
- H1-10 (H1.10 linker histone): S31 up
- MFF (mitochondrial fission factor): S155 up
- PLEKHO2 (pleckstrin homology domain containing O2): S390 up
- PDE8A (phosphodiesterase 8A): S457 up
- LMNB1 (lamin B1): S391 up
- KIAA1217 (KIAA1217): S357 up
- PHLDB1 (pleckstrin homology like domain family B member 1): S563 up
- TRIM28 (tripartite motif containing 28): S473 up
- ANAPC1 (anaphase promoting complex subunit 1): S547 up
- ZC3H18 (zinc finger CCCH-type containing 18): S868 up
- KLC2 (kinesin light chain 2): S582 up
- MISP (mitotic spindle positioning): S394 up
- TK1 (thymidine kinase 1): S13 up
- RIMS2 (regulating synaptic membrane exocytosis 2): S400 up
- INF2 (inverted formin 2): S359 up
- MAP2K2 (mitogen-activated protein kinase kinase 2): S226 up
- DSG2 (desmoglein 2): S680 up
- KHDRBS1 (KH RNA binding domain containing, signal transduction associated 1): S20 up
- SAMD4B (sterile alpha motif domain containing 4B): S592 up
- BACC1 (BPTF associated chromatin complex component 1): S36 up
- USP47 (ubiquitin specific peptidase 47): S1353 up
- CBS (cystathionine beta-synthase): S199 up
- PDLIM7 (PDZ and LIM domain 7): T251 up
- YTHDC2 (YTH N6-methyladenosine RNA binding protein C2): S1221 up

Proteins with sites that go down (50):
- PAK4 (p21 (RAC1) activated kinase 4): S181 down
- ANKZF1 (ankyrin repeat and zinc finger peptidyl tRNA hydrolase 1): S361 down
- MEPCE (methylphosphate capping enzyme): S217 down
- VIM (vimentin): S144 down
- RGPD3 (RANBP2 like and GRIP domain containing 3): T800 down
- SEPTIN10 (septin 10): S28 down
- NDRG1 (N-myc downstream regulated 1): S330 down
- RSL1D1 (ribosomal L1 domain containing 1): S361 down
- UNC13B (unc-13 homolog B): S254 down
- RPS6KB1 (ribosomal protein S6 kinase B1): S427 down
- YTHDC1 (YTH N6-methyladenosine RNA binding protein C1): S424 down
- SUPT5H (SPT5 homolog, DSIF elongation factor subunit): S666 down
- RRP15 (ribosomal RNA processing 15 homolog): T19 down
- TRIP12 (thyroid hormone receptor interactor 12): S100 down
- WAC (WW domain containing adaptor with coiled-coil): S64 down
- HMGN2 (high mobility group nucleosomal binding domain 2): S29 down
- NCAPH2 (non-SMC condensin II complex subunit H2): S284 down
- CFL1 (cofilin 1): S3 down
- GPS1 (G protein pathway suppressor 1): S474 down
- DSTN (destrin, actin depolymerizing factor): S3 down
- MYC (MYC proto-oncogene, bHLH transcription factor): S62 down
- CDK12 (cyclin dependent kinase 12): S423 down
- ZC3HC1 (zinc finger C3HC-type containing 1): S407 down
- MACC1 (MET transcriptional regulator MACC1): S74 down
- CTDSPL2 (CTD small phosphatase like 2): S9 down
- MED19 (mediator complex subunit 19): S226 down
- SPAG1 (sperm associated antigen 1): S418 down
- TPR (translocated promoter region, nuclear basket protein): S2155 down
- SH3GL1 (SH3 domain containing GRB2 like 1, endophilin A2): S288 down
- PRICKLE2 (prickle planar cell polarity protein 2): S695 down
- SRRM1 (serine and arginine repetitive matrix 1): S560 down; S874 down
- PUM1 (pumilio RNA binding family member 1): S209 down
- TNS4 (tensin 4): S253 down
- RBM15B (RNA binding motif protein 15B): S267 down
- SMARCC1 (SWI/SNF related BAF chromatin remodeling complex subunit C1): S310 down
- DNTTIP1 (deoxynucleotidyltransferase terminal interacting protein 1): S161 down
- LDB1 (LIM domain binding 1): S302 down
- BCLAF1 (BCL2 associated transcription factor 1): S315 down
- IER3 (immediate early response 3): S31 down
- MTDH (metadherin): S568 down
- MKI67 (marker of proliferation Ki-67): S2344 down
- DYNC1I2 (dynein cytoplasmic 1 intermediate chain 2): S81 down
- IRF2BP2 (interferon regulatory factor 2 binding protein 2): S240 down
- IGF2BP1 (insulin like growth factor 2 mRNA binding protein 1): T446 down
- MATR3 (matrin 3): S188 down
- SPEN (spen family transcriptional repressor): S1278 down
- CLASP2 (cytoplasmic linker associated protein 2): S596 down
- SVIL (supervillin): S707 down
- TDRP (testis development related protein): S173 down
- EMD (emerin): S171 down

Proteins with sites that go both ways (4):
- AHNAK (AHNAK nucleoprotein): S135 down; S5830 down; T324 down; S5752 up
- PML (PML nuclear body scaffold): S527 up; S505 down
- HNRNPM (heterogeneous nuclear ribonucleoprotein M): S575 down; S452 up; S618 up
- SRRM2 (serine/arginine repetitive matrix 2): S876 down; S2702 up; T2289 down

Signature: PD0325901
